Organism: Homo sapiens
Source: Harmonizome dataset DeepCoverMOA Drug Mechanisms of Action
Set type: drug perturbation
Association: gene-small molecule associations by differential expression of gene following small molecule perturbation
Measurement: protein expression by mass spectrometry

High expression (100):
- DOCK11 (dedicator of cytokinesis 11)
- ADIPOR1 (adiponectin receptor 1)
- MCL1 (MCL1 apoptosis regulator, BCL2 family member)
- MIDN (midnolin)
- C15orf61 (chromosome 15 open reading frame 61)
- STARD7 (StAR related lipid transfer domain containing 7)
- SLC25A33 (solute carrier family 25 member 33)
- ELOVL6 (ELOVL fatty acid elongase 6)
- ZC3H12C (zinc finger CCCH-type containing 12C)
- HIVEP2 (HIVEP zinc finger 2)
- TTLL5 (tubulin tyrosine ligase like 5)
- PRELID3B (PRELI domain containing 3B)
- SIGIRR (single Ig and TIR domain containing)
- GRID1 (glutamate ionotropic receptor delta type subunit 1)
- JAK2 (Janus kinase 2)
- MLPH (melanophilin)
- RNF6 (ring finger protein 6)
- LIPA (lipase A, lysosomal acid type)
- METRN (meteorin, glial cell differentiation regulator)
- TCP11L1 (t-complex 11 like 1)
- PITX1 (paired like homeodomain 1)
- ADAMTS7 (ADAM metallopeptidase with thrombospondin type 1 motif 7)
- OTX1 (orthodenticle homeobox 1)
- FRMPD3 (FERM and PDZ domain containing 3)
- NIBAN1 (niban apoptosis regulator 1)
- GAREM1 (GRB2 associated regulator of MAPK1 subtype 1)
- CNTRL (centriolin)
- BBS1 (Bardet-Biedl syndrome 1)
- CASP10 (caspase 10)
- JUN (Jun proto-oncogene, AP-1 transcription factor subunit)
- CABLES2 (Cdk5 and Abl enzyme substrate 2)
- HOXB9 (homeobox B9)
- GK5 (glycerol kinase 5)
- SYNE1 (spectrin repeat containing nuclear envelope protein 1)
- KLF3 (KLF transcription factor 3)
- MKS1 (MKS transition zone complex subunit 1)
- MZT2B (mitotic spindle organizing protein 2B)
- ESCO2 (establishment of sister chromatid cohesion N-acetyltransferase 2)
- GPR179 (G protein-coupled receptor 179)
- ZNF768 (zinc finger protein 768)
- AKT1S1 (AKT1 substrate 1)
- LIFR (LIF receptor subunit alpha)
- PABPN1 (poly(A) binding protein nuclear 1)
- GGT2P (gamma-glutamyltransferase 2, pseudogene)
- MT2A (metallothionein 2A)
- SYTL3 (synaptotagmin like 3)
- CEBPB (CCAAT enhancer binding protein beta)
- XBP1 (X-box binding protein 1)
- SEMA4G (semaphorin 4G)
- H2AC18 (H2A clustered histone 18)
- FAM117B (family with sequence similarity 117 member B)
- NAPEPLD (N-acyl phosphatidylethanolamine phospholipase D)
- MEGF8 (multiple EGF like domains 8)
- ZNF696 (zinc finger protein 696)
- ABCC9 (ATP binding cassette subfamily C member 9)
- PLXNB1 (plexin B1)
- ZNF106 (zinc finger protein 106)
- VGF (VGF nerve growth factor inducible)
- KIF27 (kinesin family member 27)
- COMMD9 (COMM domain containing 9)
- DNAH12 (dynein axonemal heavy chain 12)
- ATL1 (atlastin GTPase 1)
- CELSR1 (cadherin EGF LAG seven-pass G-type receptor 1)
- ZNF395 (zinc finger protein 395)
- RANBP17 (RAN binding protein 17)
- ZNHIT1 (zinc finger HIT-type containing 1)
- ZNF354B (zinc finger protein 354B)
- AMOT (angiomotin)
- SEMA3B (semaphorin 3B)
- PIGX (phosphatidylinositol glycan anchor biosynthesis class X)
- CHPF (chondroitin polymerizing factor)
- RAPGEF2 (Rap guanine nucleotide exchange factor 2)
- ZNF362 (zinc finger protein 362)
- PDP2 (pyruvate dehydrogenase phosphatase catalytic subunit 2)
- ZNF324 (zinc finger protein 324)
- DCLK2 (doublecortin like kinase 2)
- LIPT1 (lipoyltransferase 1)
- ATAD5 (ATPase family AAA domain containing 5)
- SRD5A3 (steroid 5 alpha-reductase 3)
- PPP1R15B (protein phosphatase 1 regulatory subunit 15B)
- ENPP1 (ectonucleotide pyrophosphatase/phosphodiesterase 1)
- FOXP4 (forkhead box P4)
- NOVA2 (NOVA alternative splicing regulator 2)
- FXR1 (FMR1 autosomal homolog 1)
- DISP2 (dispatched RND transporter family member 2)
- ANKRD26 (ankyrin repeat domain 26)
- DNAH2 (dynein axonemal heavy chain 2)
- SPEG (striated muscle enriched protein kinase)
- ADAM11 (ADAM metallopeptidase domain 11)
- AGAP1 (ArfGAP with GTPase domain, ankyrin repeat and PH domain 1)
- ATF6B (activating transcription factor 6 beta)
- RNF185 (ring finger protein 185)
- CTNND2 (catenin delta 2)
- IFIH1 (interferon induced with helicase C domain 1)
- SEC11C (SEC11 homolog C, signal peptidase complex subunit)
- KATNBL1 (katanin regulatory subunit B1 like 1)
- SINHCAF (SIN3-HDAC complex associated factor)
- SREBF1 (sterol regulatory element binding transcription factor 1)
- ATXN7L3 (ataxin 7 like 3)
- SLC19A2 (solute carrier family 19 member 2)

Low expression (97):
- SPTA1 (spectrin alpha, erythrocytic 1)
- TTLL4 (tubulin tyrosine ligase like 4)
- CKS2 (CDC28 protein kinase regulatory subunit 2)
- RNF145 (ring finger protein 145)
- CD55 (CD55 molecule (Cromer blood group))
- MYH13 (myosin heavy chain 13)
- RIOX1 (ribosomal oxygenase 1)
- SNRPC (small nuclear ribonucleoprotein polypeptide C)
- ATP13A2 (ATPase cation transporting 13A2)
- C1orf52 (chromosome 1 open reading frame 52)
- WIPI1 (WD repeat domain, phosphoinositide interacting 1)
- HMGCR (3-hydroxy-3-methylglutaryl-CoA reductase)
- PPIE (peptidylprolyl isomerase E)
- SF1 (splicing factor 1)
- SLC4A11 (solute carrier family 4 member 11)
- TTC39A (tetratricopeptide repeat domain 39A)
- CKS1B (CDC28 protein kinase regulatory subunit 1B)
- COX19 (cytochrome c oxidase assembly factor COX19)
- PRR14L (proline rich 14 like)
- SERBP1 (SERPINE1 mRNA binding protein 1)
- ZNF707 (zinc finger protein 707)
- CCDC158 (coiled-coil domain containing 158)
- FUNDC1 (FUN14 domain containing 1)
- ZXDC (ZXD family zinc finger C)
- PLEKHF1 (pleckstrin homology and FYVE domain containing 1)
- SASH1 (SAM and SH3 domain containing 1)
- TRIAP1 (TP53 regulated inhibitor of apoptosis 1)
- MT-ND5 (mitochondrially encoded NADH dehydrogenase 5)
- PPTC7 (protein phosphatase targeting COQ7)
- E2F1 (E2F transcription factor 1)
- MSMO1 (methylsterol monooxygenase 1)
- SEC14L1 (SEC14 like lipid binding 1)
- SLC2A3 (solute carrier family 2 member 3)
- NDUFAB1 (NADH:ubiquinone oxidoreductase subunit AB1)
- DERPC (DERPC proline and glycine rich nuclear protein)
- MTCH2 (mitochondrial carrier 2)
- ENO1 (enolase 1)
- FAM124A (family with sequence similarity 124 member A)
- ALG10B (ALG10 alpha-1,2-glucosyltransferase B)
- ZNF440 (zinc finger protein 440)
- JPT2 (Jupiter microtubule associated homolog 2)
- C5 (complement C5)
- AZGP1 (alpha-2-glycoprotein 1, zinc-binding)
- PLSCR1 (phospholipid scramblase 1)
- DRC9 (dynein regulatory complex subunit 9)
- ZNF564 (zinc finger protein 564)
- TMEM39B (transmembrane protein 39B)
- FABP5 (fatty acid binding protein 5)
- NUCB1 (nucleobindin 1)
- SLC38A12 (solute carrier family 38 member 12)
- B2M (beta-2-microglobulin)
- POLR1H (RNA polymerase I subunit H)
- DKK1 (dickkopf Wnt signaling pathway inhibitor 1)
- UQCRH (ubiquinol-cytochrome c reductase hinge protein)
- WLS (Wnt ligand secretion mediator)
- BRD7 (bromodomain containing 7)
- EIF4EBP2 (eukaryotic translation initiation factor 4E binding protein 2)
- SDHAF4 (succinate dehydrogenase complex assembly factor 4)
- COL6A3 (collagen type VI alpha 3 chain)
- TDRKH (tudor and KH domain containing)
- NDFIP1 (Nedd4 family interacting protein 1)
- MTPN (myotrophin)
- HGH1 (HGH1 cochaperone)
- PEBP1 (phosphatidylethanolamine binding protein 1)
- PYGO2 (pygopus family PHD finger 2)
- SF3B5 (splicing factor 3b subunit 5)
- MTUS2 (microtubule associated scaffold protein 2)
- ZNF276 (zinc finger protein 276)
- PLPP3 (phospholipid phosphatase 3)
- SLC71A2 (solute carrier family 71 member 2)
- TAMM41 (TAM41 mitochondrial translocator assembly and maintenance homolog)
- VMP1 (vacuole membrane protein 1)
- STMN2 (stathmin 2)
- GPAM (glycerol-3-phosphate acyltransferase, mitochondrial)
- TBCA (tubulin folding cofactor A)
- SRSF9 (serine and arginine rich splicing factor 9)
- COX16 (cytochrome c oxidase assembly factor COX16)
- FTL (ferritin light chain)
- RNF139 (ring finger protein 139)
- MAX (MYC associated transcriptional regulator X)
- FKBP1A (FKBP prolyl isomerase 1A)
- DPYD (dihydropyrimidine dehydrogenase)
- C19orf25 (chromosome 19 open reading frame 25)
- MSANTD2 (Myb/SANT DNA binding domain containing 2)
- GON7 (GON7 subunit of KEOPS complex)
- PHAF1 (phagophore assembly factor 1)
- CRIM1 (cysteine rich transmembrane BMP regulator 1)
- TACC3 (transforming acidic coiled-coil containing protein 3)
- FUBP1 (far upstream element binding protein 1)
- SLC61A1 (solute carrier family 61 member 1)
- FRK (fyn related Src family tyrosine kinase)
- LANCL3 (LanC like family member 3)
- NENF (neudesin neurotrophic factor)
- BAG3 (BAG cochaperone 3)
- BCS1L (BCS1 ubiquinol-cytochrome c reductase complex chaperone)
- ARHGDIA (Rho GDP dissociation inhibitor alpha)
- DBI (diazepam binding inhibitor, acyl-CoA binding protein)

Set: PF-514273
Link: https://pubchem.ncbi.nlm.nih.gov/compound/11316919
